Organism: Homo sapiens
Source: Enrichr library Sciplex Drug Perturbation Signatures 2025
Set type: genes differentially expressed after treatment with a drug or compound
Resource: https://jaspar.elixir.no/

Up-regulated or higher (500):
AAK1, ABCB9, ABTB2, ABTB3, ACAP2, ACLY, ACSBG1, ACSL3, ACTG1, ACTN4, ADAMTS6, AFG2A, AFTPH, AGFG1, AGMO, AGTPBP1, AHCYL1, AHNAK2, AKAP13, ALDOC, AMBRA1, AMN1, ANAPC11, ANKIB1, ANKRD26,
ANKRD50, AP1G1, APLP2, ARF4, ARFIP1, ARHGAP9, ARIH1, ARIH2, ARL15, ARL8B, ASCC3, ATF7IP2, ATG4B, ATP2B4, ATP2C1, ATP5F1B, ATP6V0A1, ATP6V0D1, ATP6V0E1, ATP6V1A, ATP6V1C1, ATP6V1D, ATP6V1H, AUTS2, BAIAP2L1,
BBS9, BCKDHB, BOLA1, BSG, BTG1, CA2, CADM2, CALCOCO1, CALCOCO2, CALM1, CALN1, CALR, CALU, CBFA2T2, CBR4, CCDC186, CCDC47, CCDC88A, CCNYL1, CCSER2, CD81, CDH12, CDH18, CDKL5, CEACAM20,
CEP112, CEP290, CFAP299, CLCN3, CLEC16A, CLIP2, CLPTM1, CLTC, CLTCL1, CLU, CNKSR3, CNNM2, COG5, COL26A1, COPE, COX6A1, COXFA4, CPEB4, CPM, CTNND2, CYP46A1, CYTH3, DACH2, DAD1, DAGLB,
DBI, DCAF11, DDX50, DENND2C, DENND4A, DHCR7, DHRS2, DNAH3, DNAJA3, DNAJC1, DOCK4, DPF3, DPM1, DUS2, EDA, EDEM3, EGFL7, EIF2S1, EIF4EBP2, ELMO1, ELOVL5, EML6, ENOX1, ENSA, EPHA6,
EPPK1, ERBB4, ERG28, ERN1, ETV7, EXOC6B, EXT1, EXTL3, FAM222B, FAM234A, FBH1, FBXL2, FBXL20, FBXO33, FDFT1, FER, FHIT, FMNL2, FRMD5, FRYL, FSTL5, FTCD, FTL, FTO, FYN,
GABRB3, GALNT11, GCAT, GCLC, GCNT2, GDE1, GDF11, GET1, GIPC1, GLCE, GLS2, GM2A, GNAI2, GNS, GPR137C, GPR155, GRB2, GRK5, GSK3B, GTF2A2, H2AC6, H2BC18, H2BC5, H2BC8, H3-3B,
H3C4, H4C8, HABP4, HADHB, HECTD4, HELZ, HERC1, HERC4, HIBADH, HIP1, HLTF, HMGCR, HMGCS1, HNRNPC, HSDL2, HSP90B1, HSPA4, HYCC2, IDI1, IFT88, IL21R, INSIG1, INTS4, INVS, IRGM,
ITM2C, ITPR2, JPT1, KDM5A, KDM5B, KHDC4, KIDINS220, KIF5C, KLHDC10, KLHL13, KLHL28, KMT2C, KNTC1, KTN1, L2HGDH, LGALS1, LMTK2, LMTK3, LOC112694756, LPCAT3, LPIN1, LRBA, LUZP1, MACROD2, MAN1A1,
MAN1A2, MAP1B, MAP3K13, MAP3K3, MAPK8, MAPRE2, MARCHF6, MBD5, MCCC1, MFSD11, MFSD8, MIA3, MIB1, MIPOL1, MLF1, MLLT3, MMAB, MMUT, MORF4L1, MPP2, MT1X, MT2A, MTHFR, MUSK, MYCBP2,
MYH10, MYL12A, MYL6, MYLIP, NBEA, NBEAL1, NCAM2, NCEH1, NCOA3, NDUFV1, NEK1, NEMF, NLK, NME7, NMT2, NOCT, NPC1, NPC2, NPTN, NR4A3, NR6A1, NRAS, NSMCE2, NUP58, NUP98,
NXN, NXPE3, OGA, ORMDL2, OSBPL8, OTUD7A, OTUD7B, P4HA1, P4HB, PABPC1, PAG1, PARP16, PCBP3, PCDH9, PCLO, PCYOX1, PGAP1, PGM2L1, PHF14, PHGDH, PIAS1, PICALM, PIKFYVE, PIP5K1A, PJA2,
PKM, PKNOX2, PLD3, PLEKHB2, PLEKHH2, PLEKHM3, PLPPR2, PMEL, PMS2, POLR2L, PPARD, PPM1D, PPM1E, PRDX1, PRIM2, PRKCA, PSMD2, PSMD4, PTEN, PTGES2, PTPN1, PTPRN2, R3HDM1, RAB11FIP1, RAB1A,
RABGAP1L, RAD51B, RALGAPA1, RALGAPA2, RAP1A, RB1CC1, RERE, RFX3, RHOC, RLF, RMND5A, RNASE7, RNF114, RNF19A, RNFT1, RNFT2, ROBO1, RPL11, RPL23, RPL28, RPL32, RPL38, RPL3L, RPLP1, RPLP2,
RPS16, RPS21, RPS5, RSU1, RTF1, RTN3, RUNDC3B, RYBP, SAMD4B, SBF2, SBNO1, SCD, SCGB1D1, SCPEP1, SEL1L, SELENOI, SELENOP, SENP5, SEPTIN6, SETD3, SETX, SEZ6L2, SFTPA2, SGPL1, SGPP1,
SH3GL3, SH3PXD2B, SKP1, SLC12A2, SLC16A10, SLC19A2, SLC25A21, SLC25A5, SLC31A1, SLC33A1, SLC35F4, SLC35F5, SLC4A8, SLC9A1, SLIT2, SMG1, SMYD3, SND1, SNX1, SNX29, SOAT1, SORBS1, SPAG9, SPATA17, SPTAN1,
SPTBN1, SPTLC2, SQLE, SQSTM1, SREBF1, SRFBP1, SRP54, SRPK2, SSBP2, STAT1, STAT2, STAT3, STK24, STRN, SUCO, SUFU, SUN1, SYAP1, SYNGR1, SYNJ2BP, TAF3, TAOK3, TASP1, TBCE, TCN2,
TDRKH, TEAD1, TECPR1, TENM1, TESK2, TEX14, TEX2, TIMP3, TM7SF2, TMBIM6, TMEM135, TMOD2, TMPRSS9, TMTC3, TNFRSF10B, TNRC6C, TOM1L2, TOR1AIP2, TPCN1, TRIM2, TRIM37, TSC22D2, TSPAN5, TTBK2, TTC1,
TTLL10, TUBA1A, TUBB4B, TUBD1, TXNDC16, TXNIP, TXNRD1, TYW1B, UBB, UBE2B, UBE2H, UBE4A, UBL4A, UBR3, UBR4, USP25, USP48, USP49, USP8, USP9X, VCL, VDAC2, VMP1, VPS8, VTI1A,
WDPCP, WDR26, WDR44, WDR45B, WDR70, WIPI1, WWOX, XPNPEP3, XPR1, YWHAB, YWHAG, ZBTB20, ZBTB43, ZCCHC14, ZER1, ZFC3H1, ZFP90, ZHX3, ZKSCAN1, ZKSCAN5, ZNF106, ZNF217, ZNF821, ZNHIT1, ZSWIM6

Down-regulated or lower (500):
MKLN1, CELSR1, DOCK1, NPAS3, TBL1XR1, CLIP1, NTN1, ZFHX3, PLXDC2, SHANK2, PMEPA1, DCAF5, BMPR1A, ATP2A3, WDHD1, EIF4B, NEK7, DSCAM, CERS2, SP3, GPC6, RREB1, MYH9, GRHL2, CDV3,
CCNI, DIP2B, TMPO, EYA2, EMP2, NSD1, CHD9, KRT18, GTF2I, SKA2, SCUBE2, ADCY1, GULP1, ALCAM, B4GALT1, NAALADL2, RTN4, PFN1, BIRC6, PUM2, SKIL, ADGRG6, EIF2AK2, KDM2A, GABPB2,
DTNA, TMCC1, CD151, SLF2, SYNE2, TPD52L1, THADA, TCF12, SEMA3C, CARMIL1, PTPRF, NUCKS1, RPL30, RNASE3, PRRC2B, LRIF1, TPD52, ASPM, PARD3, PPP4R3A, FOXK1, ATXN2, CUX1, TCF25, UBE4B,
MACROD1, WNK1, ITPRID2, ENO1, SLC25A24, HNRNPU, RNF115, BTBD7, NOS1AP, NOTCH3, TNRC18, GDI2, PXDN, DDB2, SPIDR, XRCC5, NAA25, SLC25A25, NHSL1, HDLBP, BCAS3, FKBP4, SLC25A43, APPBP2, SHROOM2,
SYTL2, PIEZO1, EEF1A2, IQGAP1, NR2F2, EPCAM, RBM47, CTCF, CBX5, MSI2, WASF2, MYOF, TOP2B, CELSR2, IGFBP5, THSD4, SLTM, RGS6, USP32, BRWD1, MBTD1, PHACTR4, CXXC5, ECPAS, RHPN2,
MAP4K4, STAG2, R3HDM2, LDLRAD4, MAST4, HDGFL3, ATXN1, ZMYM2, DNMT1, HSP90AB1, APBB2, BCL2, HNRNPD, FBP1, XPO1, CENPP, GNA14, PRKCE, ITGB5, TMEM164, ERBB3, LARGE1, ST6GALNAC2, TUBA1B, PTPRG,
EHBP1, SGCG, SMURF1, PDE8A, TAOK1, TPT1, GPHN, ANXA2, CTDSPL2, NFIB, TSEN2, PDS5B, GAPDH, RMND1, SRGAP1, RSF1, RAB31, CTSD, ANKS1B, ENOSF1, BAZ1B, MYO6, ARFGEF1, ASH1L, EEIG1,
UBE3A, TRIM33, MDM4, HACD2, TANC2, FLNB, STC2, CCND1, ARFGEF3, NEBL, MREG, FBXL17, RPS11, NRF1, RPL15, BRCA2, YAP1, SMURF2, MYO1E, GNGT1, CTBP2, IGF1R, ACBD6, SH3D19, SLC24A3,
LPCAT1, ZBTB7A, MZT2A, GNB1, XBP1, LY6E, PAN3, IQANK1, MED13, PIK3R1, NRCAM, TLK2, SLX4IP, MKI67, MAP4K3, CASK, CDR2, FANCA, HS3ST3A1, PLCB1, HMGB1, FNBP4, NCOR2, SULF2, PCSK6,
SH3BP5, HACD3, ARID1B, CCSER1, PTPRA, SIDT1, KPNB1, REV3L, ELOF1, SOS2, GATA3, ZNF609, NRP1, GREB1, PCNX1, ERBIN, KDM3B, FOXP1, TENM3, ARID2, EIF4G3, PSMA7, TUBB, LARP1, PDXK,
TMEM150C, GMPS, USP34, MAP4, NRIP1, UGDH, UBE2E1, PKN2, GCN1, RXRA, INPP4B, CA12, TSC22D1, DCDC2, PBX1, CCAR1, ATP6AP1, CYRIB, NEDD4, TRPS1, UNK, AGAP1, DSPP, SMIM14, CSDE1,
KMT5B, DNMBP, SPTSSB, ASAP2, SEPTIN9, DLC1, CYB561, TET3, ARID1A, NXNL2, DIAPH2, DTNB, PGR, NIPBL, SRRM2, PHIP, BMP7, PARD6B, SPATS2, HNRNPUL1, PATJ, ESRP1, ZNRF1, CENPF, CREBBP,
JARID2, ELAPOR1, BRIP1, ZMYND11, MLPH, DTNBP1, RBM39, KANSL1, COL4A5, SLC39A6, CUL1, DIDO1, HSPB1, CUEDC1, NIBAN2, TJP1, TRIO, SMARCC1, RANBP17, TBC1D5, ARSG, PUS7, GNAS, COX8A, DSG2,
TNPO3, TRIM56, TBC1D9, TCERG1, TFF1, LONRF2, ELF2, AMZ1, ATXN7, TNPO2, CREB1, HDGF, DLG1, MED13L, ABCC5, EPHA4, NSD2, PTK2, RAPGEF1, EXOC4, AK1, AHNAK, TLK1, ATP9A, SLC37A1,
THRB, NPEPPS, PAWR, MALRD1, RNF130, SETD2, BCAS4, MTHFD1L, IRS1, PTPRE, JMJD1C, PKP4, CLDN3, FZR1, SLC25A29, WWC1, EVL, CCDC170, SMAD3, SACK1B, SHISA9, MCCC2, PACS1, RPL4, UBR5,
DIP2C, SVIL, COP1, SMIM44, FUT8, ELP2, TNPO1, RALGPS2, GFRA1, ITGB4, CLOCK, LRP1B, PRSS23, MAZ, PDS5A, PCED1B, SFXN2, RFX7, KRT80, EHMT1, NECAB1, TP53, EIF4G1, PLEC, SENP6,
PRKDC, HP1BP3, MIDEAS, EEF1D, PCDH7, SLC38A1, TMPRSS4, SET, KIF13A, MAP3K20, UBE2R2, BPTF, TRIP12, SIPA1L1, AGO2, NCKAP5, NT5C2, CALCR, DGKH, DIP2A, ANKRD11, RNASE12, ATRNL1, UBTF, KRT8,
ZMYND8, CSE1L, BMPR2, CACNG4, HIPK2, NRG3, ATRX, RPRD2, ADNP, DOCK5, LLGL2, NCOA2, PITPNC1, HNRNPF, NFATC2, TRRAP, GSE1, USP7, SRSF4, FANCI, GOLGA2, MAP7, HSPA8, AGR2, PRLR,
DENND1A, PTPRK, UTRN, ZFP36L2, TET2, NAV1, SASH1, PRR11, ESR1, OSBPL10, MYO5C, MTDH, MAP3K1, RAB22A, PBX3, MACF1, AREG, GNAQ, DDX6, ACTN1, MGMT, MTCL2, FDPS, RACK1, MROH1,
BAZ1A, KAT6B, TPM4, SDK1, ATAD2, ANK3, WWP1, ZNRF3, ANP32B, BCAS1, APP, FCHSD2, SLC7A2, PLEKHA7, TMEM64, GPRC5A, BRCA1, TBL1X, CHD6, RPL13A, HECTD1, TRPM7, ADAMTS19, DLG5, NCOR1

Gene list: MCF7 DACINOSTAT 1ΜM 24H
